# lung large cell carcinoma DOID-4556 human GSE51852 sample 732

Organism: Homo sapiens
Source: Enrichr library Disease Perturbations from GEO
Set type: genes differentially expressed in disease samples or models against controls
Resource: http://www.ncbi.nlm.nih.gov/geo/

Up-regulated or higher (226):
ABCA12, ADAMDEC1, AFAP1-AS1, AHNAK2, AIM2, ALPK2, ANKRD18B, ANKRD22, ANLN, ASPM, ATAD2, ATAD5, AUNIP, B3GNT3, BFSP2, BIRC5, BTLA, BUB1, BUB1B, C12orf56, C1orf53, C5orf34, C5orf58, CATSPERB, CBLC,
CCNA2, CDC45, CDCA5, CDCA7, CDH18, CDK1, CENPA, CENPE, CENPF, CENPK, CENPU, CEP55, CHEK1, CHRNA5, CKS2, CLDN10, CLSPN, COL10A1, COL11A1, COL3A1, COL5A2, COL7A1, COL9A3, COX7B, COXFA4L3,
CP, CRABP2, CTHRC1, CTLA4, CTSV, CXCL13, CYP24A1, CYP26A1, DEPDC1B, DNA2, DUXAP8, E2F7, E2F8, ERCC6L, ERO1A, ESCO2, FABP7, FAM111B, FAM169A, FAM30A, FANCB, FAP, FCRL2, FCRL5, FGB,
FGL1, FLJ13744, FRMD5, GALNT14, GAS5, GEMIN6, GINS1, GJB2, GJB6, GLYATL1, GPR87, GREM1, GRIP1, GUCY1B2, H1-1, H1-3, H1-5, H4C11, H4C12, H4C2, H4C4, H4C6, H4C9, HMGA2, HMGB3P1,
HMMR, IGF2BP3, IGFL2, IGSF9, IL20RB, IL22RA2, ITPKA, KIAA1549L, KIF11, KIF14, KIF15, KIF18A, KIF20B, KIF23, KREMEN2, KRT6A, KRT6B, KRT6C, LAIR2, LEMD1, LHX2, LIMS3-LOC440895, LINC00467, LINC00525, LINC00662,
LOC100506253, LOC100507460, LOC399815, LOC644656, LYPD1, MAD2L1, MAGEA1, MCF2, MCM10, MELK, MIR1245A, MKI67, MMP11, MMP12, MMP13, MMP3, MND1, MNX1-AS1, MS4A1, NCAPG, NDC80, NDP, NEIL3, NEK2, NFE2L3,
NMU, NUF2, NUSAP1, OIP5, P2RY6, PAEP, PBK, PCP4, PFDN4, PITX1, PITX2, PKIB, PLEKHN1, PLOD2, PLPP4, PMAIP1, PMCH, PNOC, POLQ, POSTN, PPP1R1C, PRSS1, PRSS2, RAD51, RAD51AP1,
RDM1, RGS17, RGS20, RHOV, RNU12, RPL9, RPS3A, RPS7, RPS7P5, RRM2, RUMY4, S100A2, S100A7, S100P, SAA1, SAA4, SACK1A, SACK1B, SCG5, SKA3, SLC2A1, SMCO2, SNRPG, SPAG4, SPAG5,
SPC25, SPINK1, SPINK13, SPP1, SPRR1B, SRSF12, STEAP1, STRA6, STYK1, SULF1, TCN1, TEDC2, TFAP2A, THBS2, TICRR, TIMM8B, TNFSF11, TPBG, TTK, UBD, UBE2T, UGT1A6, VCX3A, VWDE, XDH,
ZNF80

Down-regulated or lower (374):
AARD, ABCA3, ACKR1, ACTN2, ADAMTS8, ADGRB3, ADGRD1, ADGRE3, ADRA1B, ADRB1, ADRB2, ADTRP, AGBL1, AGRP, AGTR2, ALKAL2, ANGPTL5, ANGPTL7, ANKRD1, ANKRD29, ANXA6, AOC2, AOX1, APOBEC2, APOBEC3A,
APOH, APOLD1, AQP4, ARC, ARG1, ARHGAP29, ARHGEF25, ART4, ASPA, ATF3, ATOH8, ATP1A2, AVPR2, BCHE, BMP6, BTG2, BTNL8, BTNL9, C11orf96, C11orf97, C1orf116, C1orf87, C1QTNF5, C2CD4B, CA3,
CA4, CAMP, CAPN9, CAV1, CAV3, CAVIN2, CCBE1, CCDC178, CCDC68, CCDC85A, CCK, CCL2, CCM2L, CCN1, CCN5, CD36, CDH13, CDH19, CDHR3, CDO1, CELA2A, CFAP100, CFAP276, CFAP52, CFAP61,
CH25H, CHIA, CHIAP2, CHRDL1, CIMAP1C, CLC, CLDN18, CLDN5, CLIC5, CMTM2, CMTM5, CNRIP1, CNTFR, CNTN6, COLGALT2, CPB2, CRTAC1, CSF3, CSRNP1, CT45A1, CWH43, CX3CR1, CXCL2, CXCL3, CXCL8,
CXCR1, CXCR2P1, CYP27A1, CYP3A4, CYP3A7, CYP4B1, DACH1, DAPK2, DCDC1, DEFA3, DEFA4, DENND2A, DLL4, DMRT2, DNAAF8, DNAH10, DNASE2B, DOK6, DPYSL2, DRC1, DRC7, DUSP1, ECEL1P2, EDN1, EFCAB10,
EFCC1, EGR1, ELAPOR1, EMP1, EMP2, ENTREP1, EPAS1, ESYT3, F11, FAHD2CP, FAM162B, FAM81B, FAXDC2, FENDRR, FGF14, FGF18, FHL1, FOXF1, FPR2, FREM3, FRY, GALNT16, GASK1A, GDF10, GHR,
GKN2, GPC3, GPC5, GPD1, GPER1, GPM6A, GPM6B, GPRC5A, GPRIN2, GPX3, GRIA1, GSTT1, HAS1, HBEGF, HBG1, HBM, HBQ1, HCAR3, HCK, HEYL, HLF, HMGCLL1, HOATZ, HOGA1, HOXA4,
HRCT1, HS3ST2, HSD17B6, HSPB3, HSPB7, HSPB8, HTR3C, HYAL1, ICAM4, IFNAR2, IGSF10, IL13, IL1B, IL33R, IL6, INMT, IQCN, ITLN1, ITLN2, JAM2, KCNJ16, KCNK3, KCTD16, KHDRBS2, KIT,
KL, KLB, KLF4, KLK10, KLK11, KRT27, KRT4, L1TD1, LAMP3, LDLRAD1, LHFPL3-AS2, LINC00472, LINC00515, LINC00968, LMO3, LOC100128164, LOC100130433, LOC100506699, LOC100506725, LOC286191, LPL, LRRC10B, LRRC36, LRRC46, LRRC71,
LUZP2, MAL, MAMDC2, MAOB, MAP3K19, MAPK4, MED18, MGAM, MICOS10P1, MME, MMRN1, MS4A15, MS4A8, MSLN, MSMB, MT1JP, MT1M, MYH2, MYL2, MYL9, MYOC, MYOZ1, MYRIP, MYZAP, NCALD,
NDRG2, NDRG4, NECAB1, NMUR1, NPR1, NPY1R, NR0B2, NR4A2, NUTM2A, OGN, OTC, PCDH20, PCSK9, PDE2A, PDE8B, PDK4, PF4, PGAP4, PGM5, PGM5-AS1, PI16, PIGR, PKNOX2, PNMT, PPBP,
PPP1R15A, PPP1R17, PPP1R3C, PRG4, PROK2, PTCHD1, PTGDR2, PTPRB, PTX3, RAMP2, RASD1, RBM26-AS1, RFX2, RGS2, RGS22, RNF182, ROPN1L, RSPH1, RSPO1, RSPO2, RTKN2, RXFP1, S1PR1, SBSPON, SCEL,
SCGB3A2, SCN4B, SCN7A, SEC14L3, SEC14L4, SELE, SELENBP1, SEMA3G, SERTM1, SFTA1P, SFTA3, SFTPA2, SGCA, SGCG, SH3GL2, SLC17A5, SLC1A1, SLC24A4, SLC26A9, SLC35G5, SLC6A4, SLN, SMAD6, SMTNL2, SNCA,
SNTN, SOSTDC1, SPAG6, SPARCL1, SPATA4, SPMIP6, SRPX, STEAP4, STMND1, STX11, SUSD2, SYNPO2L, SYT4, TAMALIN, TBC1D25, TBX4, TEK, TGFBR3, THBD, TMED6, TMEM100, TMEM132C, TMEM47, TMEM88, TMOD1,
TMT1A, TNNC1, TPPP, TPPP3, TRIM63, TSLP, TSPAN19, TSPAN7, TTC29, TTTY15, UNC45B, VEGFD, VEPH1, VIPR1, VSX1, WFDC1, WIF1, WNT3A, WNT7A, XIST, ZBTB16, ZFP36, ZMYND10, ZNF473CR

Study: GSE51852
